Set: CPC015 SKB 24H-geldanamycin-10.0
Species: Homo sapiens
Database: Enrichr library LINCS L1000 Chem Pert
Set type: genes differentially expressed after treatment with a drug or compound
Resource: https://clue.io/

Up-regulated or higher (101):
AAK1, ABL2, AGK, AKT1, ALG6, AMPD2, AP2S1, APRT, ARTN, ASCC3, ATOSB, ATP2B2, BSPRY, BTD, C6orf62, CA3, CACYBP, CBLB, CDC14A, CENPC, CEP164, CHERP, CHL1, CNPPD1, COMMD4,
COMT, COPS8, COQ8A, CORO1A, CPA2, CRBN, CREB3L1, CRISP3, CRK, DCAF11, DCAF15, DCTN5, DDR2, DICER1, DNAJC6, DNTTIP2, DST, DTNA, EIF4B, ELK1, EML3, ERAP1, EVL, FLOT1, GAA,
GATD3, GHR, GNL3L, GYG2, H2AC11, HAVCR1, HSPH1, HUNK, IGFBP1, IGHM, INVS, ITGA8, ITGB2, KLF3-AS1, KRT31, LOC339290, MAP2K7, MELK, PAPPA2, PGRMC1, PIGF, PKLR, PLA2G4A, PLPBP, PNP,
PPP1R17, PTGDR, RARB, RECK, RPL39L, RRN3, RTN3, SFN, SHTN1, SKIC8, SNTB2, SUGCT, SYNGR3, TCFL5, TMED10, TMEM267, TOP2A, TRAPPC3, UBE2L6, ZNF451, ZNF821, ZRSR2, ZSCAN12, ZSCAN16, ZYX,
ZZEF1

Down-regulated or lower (72):
ADH5, ALG12, AMDHD2, ANKRA2, APMAP, ARAP2, ARHGAP25, ASB4, ASB9, ASRGL1, ATF4, ATXN2L, BAD, BCKDHB, BNIP3, BRD3OS, CA4, CACNB2, CACNG4, CACNG5, CARMIL1, CAT, CCDC144A, CEBPD, CENPS,
CEP135, CHMP6, CPNE6, CTSE, CTTN, DNAH9, DSP, EIF2B3, ELK4, FAM149B1, FAM153A, FOSL1, GRID2, GTF3C2, HAB1, HDAC6, HEMK1, HLA-DMA, IKBKB, IPO7, ITIH3, KIAA0753, LRRC15, MX2, NALF1,
NHLRC2, NOL7, NOSIP, NPHS1, NPHS2, PDK3, PLS1, PPP1CA, PRAMEF11, PSMG1, RBM15B, RFX5, RRP8, SH3BP5, SLC5A6, STUM, TESK1, TRIM13, USP22, UTP25, WASHC3, WSB1
